Organism: Homo sapiens
Source: Harmonizome dataset LINCS L1000 CMAP Signatures of Differentially Expressed Genes for Small Molecules
Set type: small molecule perturbation
Association: gene-small molecule associations by differential expression of gene following small molecule perturbation
Measurement: gene expression by L1000 assay

Increased expression (22):
- 1060P11.3
- ABCB6 (ATP binding cassette subfamily B member 6 (LAN blood group))
- AKR1B10 (aldo-keto reductase family 1 member B10)
- AKR1C1 (aldo-keto reductase family 1 member C1)
- AKR1C2 (aldo-keto reductase family 1 member C2)
- AKR1C3 (aldo-keto reductase family 1 member C3)
- ARL4C (ARF like GTPase 4C)
- CCN2 (cellular communication network factor 2)
- CD163 (CD163 molecule)
- COMP (cartilage oligomeric matrix protein)
- CX3CR1 (C-X3-C motif chemokine receptor 1)
- F13A1 (coagulation factor XIII A chain)
- FCGBP (Fc gamma binding protein)
- FEZ1 (fasciculation and elongation protein zeta 1)
- GCLM (glutamate-cysteine ligase modifier subunit)
- GPX2 (glutathione peroxidase 2)
- HMOX1 (heme oxygenase 1)
- LTF (lactotransferrin)
- MTSS1 (MTSS I-BAR domain containing 1)
- PLA2G2A (phospholipase A2 group IIA)
- SCRG1 (stimulator of chondrogenesis 1)
- TGFBI (transforming growth factor beta induced)

Decreased expression (9):
ALDH1A2, HES1, LYSET, MGLL, MOAP1, NUP85, OGN, SGK1, TFPI2

Gene set: BRD-U73238814_-666_MCF7_6.0_h_10.0_um
